Organism: Homo sapiens
Source: Enrichr library RNAseq Automatic GEO Signatures Human
Set type: genes differentially expressed between conditions of a GEO RNA-seq study

Up-regulated or higher (250):
ABCB6 ABCD1 ADAM19 ADAM8 ADGRB2 ADGRF1 ADGRG5 AFAP1L2 AL034550.1 ALDH3B2 ANKRD22 ANXA6 APMAP ARC ARHGEF19 ARL4C ATP2A3 ATP2C2 ATP5MF-PTCD1 ATP6V0C ATP6V0E2 BAHCC1 BDNF BET1L BGN
CALB2 CAPS CBX6 CCDC88B CD276 CEBPA CELSR1 CGN CHID1 CHST11 CHST4 COL16A1 COL18A1 COTL1 CRABP2 CST6 CTSD CXCL8 DAGLA DCBLD2 DNM3 DPYD DUSP5 EEF1A2 EFNB1
EHD1 ELF5 ELFN2 ENG ENTPD6 EPHA1 EPHB6 EPHX1 EPN3 FCHO1 FLNA FOSL1 G6PD GABRP GALNT14 GATA3 GATD1 GGT1 GNA14 GNA15 GNAZ GOLGA7B GPC1 GPD1 GPR153
GPRC5C GPRIN1 H2AC6 H2BC12 H3C10 HIVEP3 HKDC1 HLA-B HLA-C HRAS HSPA12A IDS IFI27 IFI6 IFITM2 IGF2 IGLON5 IGSF9 IL15RA IRAK1 ISL1 JAG2 JSRP1 KCNK6 KCNQ4
KIF21B KIF26B KLHDC7A KLHL29 KLK6 KRT80 KSR2 LAT2 LGALS9 LIMK1 LINGO1 LRRC10B LRRN4 LY6D MAB21L4 MAP1A MAP2K3 MFNG MID1IP1 MMP7 MTSS2 MUCL3 MYO1B NACC2 NCDN
NCS1 NECTIN1 NKD1 NLGN2 NLRP6 NNMT NOL6 NR1D1 NR2F2 NTSR1 OAS1 OAS3 ORAI2 OSGIN1 P2RY2 PANX2 PARP12 PEDS1-UBE2V1 PEPD PGGHG PHETA2 PHRF1 PITX2 PLA2G4F PLXND1
PMEPA1 PML PPP1R18 PPP2R2C PPRC1 PROM2 PRSS23 PSMB8 PSMB9 PSMD13 PTGES PTGS1 PYGB QPRT RAB11FIP3 RAB3D RAC2 RAP2B REEP6 RHOB RHOF RIC8A RNF24 RNH1 SACK1A
SACK1C SACK1F SAMD14 SAMHD1 SEMA6B SEPTIN6 SERINC2 SFTA2 SFTPA2 SGK2 SH2B3 SH3KBP1 SH3TC1 SHC1 SHF SKAP1 SLC12A7 SLC16A3 SLC1A4 SLC25A22 SLC28A3 SLC2A6 SLC46A1 SLC4A11 SLC52A3
SLCO3A1 SLCO4A1 SMPD3 SNN SNX18 SP140L SP5 SP6 SPDEF SPECC1 SPNS2 ST3GAL5 ST6GALNAC4 STK10 SULT2B1 TAP1 TAP2 TBX10 TCF21 TEF TGFB2 TGFBI TGM2 THBS1 TIMP2
TMEM8B TMX4 TNC TNFAIP2 TOM1 TOX2 TRIB2 TRIM16 TSHZ1 TTC39A TTC7B UBE2L6 UBL4A UGDH UPK3B VDR VSIG10L WFDC2 WFS1 WNT10A ZBTB47 ZBTB7C ZNF467 ZNF469 ZSWIM5

Down-regulated or lower (250):
A4GALT, ADGRG6, ADH1C, ADH6, ADSL, AGR2, AGR3, AKAP7, AKR1B10, AKR1C1, ALDH5A1, ALDOC, AMOT, ANXA13, AOC1, APOBEC3C, ARHGAP42, ATF7IP2, ATOH1, ATP11C, AUTS2, AZGP1, B4GALT4, BACE2, BAMBI,
BCKDHB, BCL11B, BNIP3L, BTG1, BTG2, C2orf72, CA2, CACNG6, CADPS2, CAP2, CAPN13, CAST, CAV1, CAV2, CCDC149, CCDC28A, CCL15, CCN2, CCNC, CD164, CD200, CDC50A, CDH3, CDX1, CDX2,
CEACAM1, CEACAM6, CEMIP, CES5AP1, CFH, CHPT1, CKAP4, CKMT1A, CKMT1B, CLDN1, CNKSR3, CNN3, COBL, COL27A1, COXFA4L2, CRACD, CRACDL, CREB5, CSAG1, CSPG4, CXCR4, CYBRD1, CYSTM1, DACH1, DBN1,
DDC, DKK1, DLL1, DMKN, DPP4, DPYSL2, DSP, EDN1, EEF1A1, EHD2, ELAPOR2, EPB41L2, EZR, FABP1, FBXO30, FBXO32, FCGBP, FGF9, FOXA2, FXYD3, FYN, GAB2, GALNT1, GPA33, GPC4,
GPRIN3, GRB10, HEPACAM2, HEPH, HHLA2, HMGCS2, HMGN3, HNF4A, HPGD, ID2, IGFBP2, IGSF1, IHH, IQGAP2, ITGAM, JPH1, KALRN, KCNJ3, KCTD12, KCTD15, KDM3A, KIAA1549, LACTB2, LGALS4, LGR5,
LRATD1, LTBP1, LYN, MAGEA12, MAGEA3, MAGEA6, MANEA, MAOA, MAOB, MATN2, MGAM2, MIA, MIEN1, MIMS2, MOB3B, MTARC2, MTUS2, MUC13, MUC3A, MYB, MYCL, MYO7B, NDRG1, NDRG2, NEBL,
NEURL1, NEUROG3, NFATC2, NNT, NOSTRIN, NOX1, NPNT, NT5DC1, NT5E, OR51E1, OTULINL, OXCT1, P3H2, PARM1, PCSK9, PDE5A, PDK1, PDLIM1, PERP, PGM3, PHGR1, PIGZ, PIP5K1B, PLBD1, PLCB4,
PLCL2, PLOD2, PLSCR4, PNISR, PON1, PPP1R9A, PREP, PRKACB, PRSS12, PTGS2, PYGL, RAMP1, RAVER2, REG4, RHPN2, RIMBP2, RNASE4, RNF146, S100A4, SAMD5, SERPINE2, SESN1, SESN3, SH3BGRL, SH3BGRL2,
SH3PXD2B, SLC14A1, SLC17A5, SLC2A10, SLC35D1, SLC38A11, SLC39A5, SLC43A1, SLC4A4, SLC6A20, SLC7A2, SLCO1B3, SOAT1, SOD3, SORBS3, ST6GAL1, STX7, SYT13, SYTL5, TACC1, TARS3, TBCEL, TCAF1, TCEA3, TENT5A,
TNFRSF11A, TNS1, TOX3, TPPP, TRABD2A, TSPAN12, TSPAN3, TSPAN8, TTK, TXNIP, URI1, USP13, USP45, UST, VGLL1, VNN1, WIPF3, WNK4, ZBTB10, ZDHHC2, ZDHHC8BP, ZNF302, ZNF480, ZNF702P, ZNF91

Gene set: Mien1 Trans-Regulation Editing-Based Therapeutics GSE123734 1
Study: GSE123734
